Set: RP11-65J3.1-ASO_G0233901_04-DEGs
Species: Homo sapiens
Database: Enrichr library FANTOM6 lncRNA KD DEGs
Set type: genes differentially expressed after knockdown, knockout, mutation or overexpression of the named gene
Resource: https://fantom.gsc.riken.jp/6/

Up-regulated or higher (55):
CIRBP AGAP11 SLC2A11 RPLP1 RPL22L1 MAMDC4 RPL23AP57 EPAS1 NME5 RPS3A PKD1L2 RPL37 SV2A CKB DRC10 SPACA9 C17orf58 F10 CFAP300 RPS4X CRYL1 RPL36A RPS27A MT1E YPEL2
ADAMTS19 RPL30 GAPDH RPL37A FABP3 HHEX BEX1 CCDC85B GTF2B ORAI3 RPL36A-HNRNPH2 ADIRF KRT19 RPS27 JAKMIP2 RPL26 RPL31 DKK1 RIPOR2 RPL9P7 RAB33A RPS25 NUDT7 KRTAP2-3 KCNN2
SERINC2 RPL41 DIO2 CCDC74A PTX3

Down-regulated or lower (115):
AFF4 AMPD3 AP4S1 APCDD1L-DT ARHGEF28 ASAH2B ATP10A B3GLCT BRCC3 C2CD2 CADPS2 CAVIN1 CDADC1 CEP85 CERS5 CLASP1 DNAJC1 DOCK4 DUSP22 EBF1 EDIL3 EGR1 ELF1 ERGIC1 FAM204A
FAM91A1 FGF1 FGFRL1 FRAS1 FTO GALK2 GAS6 GPER1 GPR68 GSTCD HRH1 IFT54 IQSEC1 KALRN KCNE4 KCNK2 KPNA6 LARGE1 LARP4B LATS2 LINC01503 LMBR1 LOC101927055 MAMDC2 MAST2
MBD3 MECR MED6 MGAT5 MGLL MIR31HG MRE11 MTCL2 MYH10 MYO1E MYO5A NET1 NLGN4Y NME7 NRIP1 PAPSS1 PARD3B PCNX2 PDE7A PI4KA PIGM PITPNM3 PLAUR PLEK2 PPT2
PTER RAB5A RABGAP1 RBM34 RIGI RNF217 RPSAP52 RSU1 SEMA7A SH2D4A SLC20A1 SLC35F2 SLC41A1 SMURF2 SPATS2L SPHK1 SRRM5 ST3GAL1 STK10 STK4 SUDS3 SYT14 SZT2 TANC1 TATDN2
TET2 TEX261 TMEM123 TMEM39B TOMM40L TRPS1 TSNARE1 TUBB2A TUT4 UTY WASHC3 WDFY3 ZDHHC21 ZNF576 ZNF827
